ABCD2
Homo sapiens, Harmonizome dataset LINCS L1000 CMAP CRISPR Knockout Consensus Signatures

ATP-binding cassette, sub-family D (ALD), member 2. The protein encoded by this gene is a member of the superfamily of ATP-binding cassette (ABC) transporters. ABC proteins transport various molecules across extra- and intra-cellular membranes. ABC genes are divided into seven distinct subfamilies (ABC1, MDR/TAP, MRP, ALD, OABP, GCN20, White). This protein is a member of the ALD subfamily, which is involved in peroxisomal import of fatty acids and/or fatty acyl-CoAs in the organelle. All known peroxisomal ABC transporters are half transporters which require a partner half transporter molecule to form a functional homodimeric or heterodimeric transporter. The function of this peroxisomal membrane protein is unknown; however this protein is speculated to function as a dimerization partner of ABCD1 and/or other peroxisomal ABC transporters. Mutations in this gene have been observed in patients with adrenoleukodystrophy, a severe demyelinating disease. This gene has been identified as a candidate for a modifier gene, accounting for the extreme variation among adrenoleukodystrophy phenotypes. This gene is also a candidate for a complement group of Zellweger syndrome, a genetically heterogeneous disorder of peroxisomal biogenesis. [provided by RefSeq, Jul 2008] (NCBI Entrez Gene Database, 225)

Link: https://ncbi.nlm.nih.gov/gene/225
Set type: gene perturbation
Association: gene-gene associations by differential expression of gene A following perturbation of gene B
Measurement: gene expression by L1000 assay

Increased expression (250):
MAP7, S100A8, CRISP3, DNAJA3, PPP1R3C, ENPP1, CAMP, DEFA4, ZNF160, S100A9, SCGB1D2, ADD3, ELANE, VCAM1, NNMT, CHI3L1, PRR11, BPI, GUSBP3, ARG1, CXCL14, HSPB1, HAUS2, GJA1, KCNE4,
LDOC1, NFKBIE, SCGB2A1, EREG, LOX, ZNF721, ATP8B1, ESR1, AUTS2, FASN, FGFR3, CEACAM8, RNASE2, FBXW12, DGKZ, CLU, ARHGAP29, LTF, AZU1, HTRA1, MBL2, CDH11, APMAP, TARDBP, CTSD,
IPO13, COL10A1, GUCY1A1, PRG2, PTK2B, EPHA4, BBOX1, H2AZ2, LRRC17, THBS2, CXCL12, NOTCH2NLA, COMP, MMP9, CXCL9, ZBTB20, ZBTB18, MAPT, GINS1, P3H2, PRTN3, RAPSN, PLK2, PPP1R1A, SLC17A3,
TMEM47, PGLYRP1, SKIC2, ZNF611, ALDH8A1, THY1, NANOG, S100A12, TENT5C, ECM1, CALML5, MYBL1, ANXA10, PNN, CRIP1, METRN, RNASE3, VTCN1, NVL, DIP2A, PSRC1, TMEM63A, BCAT2, G0S2, PTPN13,
BHMT, CRIP2, FST, BGN, CTSG, BICC1, GALNT14, RPS4Y1, SLC75A1, CHAC1, NPIPB3, ALDH4A1, ADGRG6, PERP, PEG10, ELN, UGCG, VPS13A, PLG, NIT2, TNS3, COXFA4L2, CPNE1, VNN1, SDC1,
AGTR1, CILP, MGAM, HNRNPA3, HMGB1, CCNF, LOXL1, NTS, LRP2, P4HA1, BTF3P11, ENC1, LRRC15, ZDHHC6, AKR7A3, CLC, LIN28A, ABCC4, HOMER2, CBX3, DEGS1, PLXNC1, ORM1, APOA2, TRMT11,
ZNF91, KAZN, DKFZP586I1420, FKBP14, DDAH1, ZNF329, HELLS, SCD5, ITGA2B, SLC35E2B, PHTF2, LAMP5, DPYSL2, XRCC2, HABP2, PITX3, POLR2L, ENPEP, CST7, ANGPTL2, CEL, CDK11A, TMEM45A, CELSR1, CYP4F3,
VANGL1, CSK, CYB5A, ENPP4, SLPI, SPP2, RWDD1, HP, MORF4L1, SLC14A1, SYNE1, DHFR, SHMT1, ZNF264, EPX, BCL11A, POLR1B, ASPN, GRK2, TUBA3D, SHB, ZNF274, UPK1A, ALPK1, TRIM37,
SUPV3L1, MIOS, PAXBP1, TMEM50B, CYP2J2, GPC1, ADAT1, MPO, CPB1, AHSG, IPO9, SERPINE2, STEAP3, KCNJ15, SLC29A1, PRDX3, GALNT1, CTBP2, ADISSP, FIS1, DDX21, TPSAB1, TAGLN, TGFB1, INTS1,
RABGAP1, CACNA2D2, SRM, TULP4, GUCY1B1, ABCD3, ERLIN1, CRP, SPN, RGS16, CALD1, RAP2A, ARL4C, PILRB, LRP8, TDO2, ABHD17A, SMURF2, ECHDC3, PRODH, DCLK1, MMP8, GTSE1, LTBP1, ECT2

Decreased expression (248):
ISG15, MX1, IFI27, ADO, IFIT1, EGR2, TSPAN8, IFI44L, LAMP3, FXYD3, OAS2, IFITM1, XIC, IFI44, KRT18, MT1E, SLC26A3, ADI1, MT1G, AKAP12, TCTA, TNFSF10, COL15A1, IFI6, TGM2,
MT1X, NES, ISG20, HERC6, S100A10, DHRS11, OAS1, ALDH1A3, RGCC, SERPINA3, MAGEA3, BIK, ARG2, IFIT3, MYO1D, CD55, GBP2, SCGB1A1, MX2, CXCL13, KRT15, FCGBP, MT1H, ANXA11, NIBAN1,
CDKN1A, MT1HL1, PDLIM4, LAMB3, A2M, DHRS9, ARHGEF3, CD53, MT1F, TMEM135, TMEM100, CXCL8, INPP4B, SLC22A4, GM2A, AIM2, BST2, CSRP3, ETHE1, FOXO1, MT2A, IFI16, HEPH, IRS2, GOLM1,
FXYD5, CLCA1, USP18, ATP10B, ALDH1A2, RNF167, SPTBN1, MAGEA12, GSN, LAMC2, TGFBR3, HSPA1A, UBE2J1, RTP4, KLK11, CEACAM7, OXTR, GABARAPL1, CLDN8, CSRP1, NCAM1, MVP, CLCA4, GALNT12, HNMT,
HSPA2, CH25H, LY96, NEFH, ETNK1, ENTPD1, NEU1, CA2, ZG16, SLC6A14, RELB, GDE1, MT1M, ABCG2, CD93, BTG2, PRAME, POLDIP2, IFI35, DEFB1, ANPEP, LGALS13, IRF7, NID1, SDC4,
DRC9, LAMA2, TUBB2A, IRF9, CD74, FAXDC2, SLC26A2, IFIH1, ASAP1, CXCR4, POU2AF1, RNASET2, APOD, ATXN1, IL1R2, LCK, GNA11, EMP1, DMD, P4HA2, ATF3, EDNRB, TRIM22, HSD11B2, CTSC,
ATP6V1D, GRAMD2B, OASL, CYP4B1, SSX1, PCSK5, OAS3, VAMP8, HTATIP2, SAMD9, FEZ1, PRDX2, MS4A12, PRKCA, SH3GLB1, IL32, MAGEA1, SLAMF1, SRC, FABP5, SASH1, CHGB, SATB2, HOMER1, PHF11,
CXCL1, DAXX, GPRC5A, LCP1, HCLS1, FOSL2, IL1B, ABCA8, GREB1, CD86, ICAM1, KCNMB4, IL33R, CPD, ITK, CYP1A1, SPATA2L, BACH2, PARP12, RIGI, PIP5K1B, HERC5, EFNA1, GABRP, CNTN1,
TMPRSS2, PPARG, PSMB8, DDX60, CCL4, CCL20, CLDN7, NEDD9, CCR1, LMO2, SPATS2L, LRRN3, P2RX4, PEG3, MPP1, LRP4, PCBD1, HS2ST1, TENT5A, CAPNS1, GPC3, ALDH1A1, C3, CARMIL1, ANXA1,
PSEN1, HLA-DRA, KLF4, SERPINB1, IFITM3, LPP, SLCO2A1, PITPNC1, MMP10, HLA-DRB1, SORBS1, IL6, INHBB, MYO1C, SMCO4, CTSH, LASP1, LEPROT, GYPC, CTTN, XPO7, FOXN3, ADAMTS5
